Gene set: FOXO3
Organism: Homo sapiens
Source: Harmonizome dataset CM4AI KOLF21J CRISPRi Gene Perturbation Atlas
Set type: gene perturbation
Association: gene-gene perturbation associations by differential expression of gene A following perturbation of gene B
Measurement: gene expression by RNA-seq
forkhead box O3. This gene belongs to the forkhead family of transcription factors which are characterized by a distinct forkhead domain. This gene likely functions as a trigger for apoptosis through expression of genes necessary for cell death. Translocation of this gene with the MLL gene is associated with secondary acute leukemia. Alternatively spliced transcript variants encoding the same protein have been observed. [provided by RefSeq, Jul 2008] (NCBI Entrez Gene Database, 2309)

Increased expression (233):
OR56A4 CSAG3 GUCY2F TNFRSF13B DEFB134 PTGDR SLC5A7 AIFM3 MAJIN LRRIQ3 CRYBB2 OR2B6 SLC16A6 LY6H CAPN14 IGSF22 MMP20 RS1 HABP2 C1orf87 ADAT3 HIGD1C HMX1 ASZ1 ADAD2
CRIP1 PXDC1 GYS2 PTH SLC22A13 CAPN8 CEP19 SLC23A3 TNIP3 RLN3 CPB1 CLEC12A USP50 SLC2A2 ZG16B SPINK14 OTUD6A SLC9C2 TRPC5OS C12orf71 PECAM1 BIRC7 C19orf67 CACNG2 OR2AG1
MYO7B PDE6A LY86 ELF4 FOXQ1 GJA8 OR2AT4 SLC22A25 SLCO1B3 MS4A6E CBLN3 CYP26C1 CALCA RAB44 NKX2-2 MTNR1B CXCL16 TIFAB HAPLN2 SKOR2 GJA10 DUSP10 CCR3 MILR1 TNNI1
PON1 TLR4 OR51A7 CELF3 SLC26A1 MAGEB16 WDR87 IL6 MAP3K7CL DMBX1 OR8D4 CCDC87 ITGA8 ITGB7 HLA-DQA2 SAMD7 SAMD9 CPNE8-AS1 LRRK2 COXFA4L2 ALOXE3 MUCL1 RANBP3L LY6L HOATZ
NIPAL4 NOX1 OR9A2 OR9A4 FAM240C SPEGNB SIGLEC15 PHOX2A EIF4E1B LY6G6C TM4SF19 KCNA7 CITED1 MYADML2 NKX6-1 SPMIP10 LGALS12 CA5A ADGRD1 SLC6A20 DRC5 OR56B2 B4GALNT2 UBQLNL NOG
ISLR2 PPP1R3A SELE ADRA1B NECTIN4 CIB4 GRAPL PXT1 SLITRK1 ERVV-1 MMP12 VPREB3 ASCL5 NLRP5 ZNF396 OR14A2 MYH1 OR51I2 TCN1 PAGE2B KCNK4 FNDC8 PALMD CATSPERZ A3GALT2
HAMP ZNF132 G6PC1 DES PDCD1 ALOX5AP EREG CSF3R FZD1 CAGE1 TNFSF13B ETFRF1 CCDC177 GLO1 C5orf58 CENATAC CREM SQSTM1 EGFL8 SRM YPEL3 PIGT NOL6 CPHXL2 IL17RA
FAM32A BAIAP3 ABCA12 EID2 RPS4X RPL11 TMEM196 SEMA3G TUBE1 HMGN2 MAP9 ARID4B KCTD17 HABP4 BCL7B ABHD13 OPRL1 NFIX PAPOLB ZIC4 RESF1 ATG9B CAMSAP1 CRLF2 SH3TC2
FAM186B GPR34 MSANTD2 RNF41 SLC25A48 ZBTB9 RNF213 ZSCAN12 RDH14 DCTN3 STEAP3 PPP1R3E TMEM106A SPDYE6 CD99L2 ZNF699 DMTF1 FIRRM CCN2 UNC119 PKIB BAG1 SAXO2 ATP6V0A1 TNFAIP8
UBR5 WDR3 TMEM169 MCUR1 TMEM37 PLLP KATNA1 RHOBTB1

Decreased expression (120):
- OTOA (otoancorin)
- HSPA1L (heat shock protein family A (Hsp70) member 1 like)
- SLC46A1 (solute carrier family 46 member 1)
- ADAMTS15 (ADAM metallopeptidase with thrombospondin type 1 motif 15)
- WDR72 (WD repeat domain 72)
- ADIRF (adipogenesis regulatory factor)
- CLPSL2 (colipase like 2)
- ACAN (aggrecan)
- CLDN18 (claudin 18)
- RAMP1 (receptor activity modifying protein 1)
- HAP1 (huntingtin associated protein 1)
- MAFA (MAF bZIP transcription factor A)
- CXXC4 (CXXC finger protein 4)
- SLC15A5 (solute carrier family 15 member 5)
- ACOT12 (acyl-CoA thioesterase 12)
- CXCR2 (C-X-C motif chemokine receptor 2)
- FAM167B (family with sequence similarity 167 member B)
- BRICD5 (BRICHOS domain containing 5)
- RGPD4 (RANBP2 like and GRIP domain containing 4)
- APOH (apolipoprotein H)
- RASA4B (RAS p21 protein activator 4B)
- KCNJ2 (potassium inwardly rectifying channel subfamily J member 2)
- BIRC3 (baculoviral IAP repeat containing 3)
- PLIN1 (perilipin 1)
- FCMR (Fc mu receptor)
- PABPC1L2B (poly(A) binding protein cytoplasmic 1 like 2B)
- SCNN1B (sodium channel epithelial 1 subunit beta)
- PDF (peptide deformylase, mitochondrial)
- FBXL22 (F-box and leucine rich repeat protein 22)
- PCDHA13 (protocadherin alpha 13)
- CHIT1 (chitinase 1)
- MEAF6 (MYST/Esa1 associated factor 6)
- CABCOCO1 (ciliary associated calcium binding coiled-coil 1)
- LOC124902436 (talanin)
- PLCD4 (phospholipase C delta 4)
- LCP2 (lymphocyte cytosolic protein 2)
- SOCS2 (suppressor of cytokine signaling 2)
- ZNF536 (zinc finger protein 536)
- MCM9 (minichromosome maintenance 9 homologous recombination repair factor)
- ERBIN (erbb2 interacting protein)
- PKP3 (plakophilin 3)
- WNT5A (Wnt family member 5A)
- MYH14 (myosin heavy chain 14)
- TRNAU1AP (tRNA selenocysteine 1 associated protein 1)
- THAP5 (THAP domain containing 5)
- ZNF343 (zinc finger protein 343)
- DDX59 (DEAD-box helicase 59)
- RHOU (ras homolog family member U)
- TIGD4 (tigger transposable element derived 4)
- SF3B3 (splicing factor 3b subunit 3)
- FOXP1 (forkhead box P1)
- ZDHHC4 (zDHHC palmitoyltransferase 4)
- ZNF572 (zinc finger protein 572)
- PDE3A (phosphodiesterase 3A)
- ADAM17 (ADAM metallopeptidase domain 17)
- LIME1 (Lck interacting transmembrane adaptor 1)
- SRRD (SRR1 domain containing)
- DMRTA1 (DMRT like family A1)
- KCNIP2 (potassium voltage-gated channel interacting protein 2)
- SUZ12 (SUZ12 polycomb repressive complex 2 subunit)
- C17orf114 (chromosome 17 open reading frame 114)
- BTBD18 (BTB domain containing 18)
- OR56A1 (olfactory receptor family 56 subfamily A member 1)
- ADRA1A (adrenoceptor alpha 1A)
- ABLIM3 (actin binding LIM protein family member 3)
- SGCZ (sarcoglycan zeta)
- MASP2 (MBL associated serine protease 2)
- FOXO3 (forkhead box O3)
- TAF4B (TATA-box binding protein associated factor 4b)
- SYT15B (synaptotagmin 15B)
- IQCJ (IQ motif containing J)
- KCNK10 (potassium two pore domain channel subfamily K member 10)
- CPS1 (carbamoyl-phosphate synthase 1)
- ATRX (ATRX chromatin remodeler)
- MAP1LC3B (microtubule associated protein 1 light chain 3 beta)
- BLOC1S3 (biogenesis of lysosomal organelles complex 1 subunit 3)
- CD247 (CD247 molecule)
- USP3 (ubiquitin specific peptidase 3)
- VCP (valosin containing protein)
- NKD2 (NKD inhibitor of Wnt signaling pathway 2)
- CSPG4 (chondroitin sulfate proteoglycan 4)
- C2orf80 (chromosome 2 open reading frame 80)
- PRC1 (protein regulator of cytokinesis 1)
- AHSA1 (activator of HSP90 ATPase activity 1)
- ARMCX6 (armadillo repeat containing X-linked 6)
- PJVK (pejvakin)
- C3orf62 (chromosome 3 open reading frame 62)
- WDR46 (WD repeat domain 46)
- ZBTB34 (zinc finger and BTB domain containing 34)
- MRPS28 (mitochondrial ribosomal protein S28)
- COLGALT2 (collagen beta(1-O)galactosyltransferase 2)
- HSP90B1 (heat shock protein 90 beta family member 1)
- CERS5 (ceramide synthase 5)
- AZIN2 (antizyme inhibitor 2)
- C19orf38 (chromosome 19 open reading frame 38)
- NUP62 (nucleoporin 62)
- STRBP (spermatid perinuclear RNA binding protein)
- MIMS2 (mitochondrial inner membrane structural 2)
- NUCKS1 (nuclear casein kinase and cyclin dependent kinase substrate 1)
- CNTNAP3 (contactin associated protein family member 3)
- GAMT (guanidinoacetate N-methyltransferase)
- HYDIN (HYDIN axonemal central pair apparatus protein)
- CHN1 (chimerin 1)
- CHSY1 (chondroitin sulfate synthase 1)
- SCAMP1 (secretory carrier membrane protein 1)
- ANKDD1A (ankyrin repeat and death domain containing 1A)
- BCAP31 (B cell receptor associated protein 31)
- COL25A1 (collagen type XXV alpha 1 chain)
- ACACB (acetyl-CoA carboxylase beta)
- DPH6 (diphthamine biosynthesis 6)
- POLG2 (DNA polymerase gamma 2, accessory subunit)
- TCP10L (t-complex 10 like)
- DOCK8 (dedicator of cytokinesis 8)
- NODAL (nodal growth differentiation factor)
- CCDC134 (coiled-coil domain containing 134)
- TULP4 (TUB like protein 4)
- ZKSCAN2 (zinc finger with KRAB and SCAN domains 2)
- MTA1 (metastasis associated 1)
- RAVER2 (ribonucleoprotein, PTB binding 2)
- FAF2 (Fas associated factor family member 2)
